Gene set: Methantheline
Species: Homo sapiens
Database: Enrichr library LINCS L1000 Chem Pert Consensus Sigs
Set type: genes differentially expressed after treatment with a drug or compound
Resource: https://maayanlab.cloud/sigcom-lincs/#/Download

Up-regulated or higher (246):
LYZ, ASF1B, ETNK1, BBX, MAOB, G3BP1, SCRN1, HMGN5, ADH1C, GMPR, ANAPC15, NPTX2, UCP2, LYPLA1, RNASET2, GTSE1, CCR2, ALDH2, L1CAM, EPHA3, PPP2R3C, FGFR4, SLC43A3, APIP, DLK1,
SORBS3, AGBL5, HNMT, LDHA, LRP8, TBXA2R, CCR5, TM4SF1, KRT5, KANK1, SELE, SERPINA3, HAVCR1, FRZB, TFPI, MS4A6A, ZIC1, EIF1AY, NPY1R, TOX3, PXMP2, ANXA3, SRM, ASB9, ALDH1A3,
MCUR1, PSAP, SUMO3, HSPA8, GDPD5, PFN2, CNPY3, DAPK1, CDC20, CCT3, SPAG6, SLC15A2, PRKCB, NTRK2, RDX, MET, DHRS2, FSD1, TIMM17B, IFITM3, RPS4Y1, WWTR1, CREBL2, CLEC7A, COL4A6,
TMSB15A, TRPS1, AOC3, CPS1, CYCS, C7, TRIP6, MCM5, NKX3-1, KLK2, MTDH, REEP5, DBN1, ANXA2, ENPP1, CX3CL1, CALHM2, RBM3, COL1A2, SHTN1, ARMCX6, INSM1, TRIP13, ALDH3A1, APOD,
DDHD2, ACTR3, COX5A, CSTB, HERC5, SELENOP, KMO, MCAM, CORO1C, GGTLC1, SPR, PSMA6, PYGB, CBR3, DPYSL3, TRIM14, ADIRF, ENO1, TF, FOXF1, CAMK2N1, TPD52, MAP7, SCGB1A1, HLA-DMB,
ALDH8A1, PNMA8A, PAGE4, RRAD, PLA1A, GPNMB, CD99, LGALS3, VPS28, REEP1, EDN1, DPP4, CFH, CTSC, SLC39A8, IL6R, GALNT14, SRC, HLF, ANOS1, AKAP7, WFS1, MYBPC1, SLC16A4, CNDP2,
DSE, MNAT1, DDX3Y, GABRP, ZBTB20, BHLHE41, DEFB1, ANXA1, HMGN3, PRB1, KYNU, CLU, IL13RA2, SUV39H1, BAD, CLIC4, MYH10, GPRC5B, PPP1R14B, CLDN10, ANXA5, FAR2, MMP7, RBM34, IL1R1,
GGT1, PPP3CA, ST6GAL1, COBLL1, WDR1, ANXA4, AKAP12, SIX1, RPP40, ZWINT, ACD, MSMB, BAZ1A, DNAJA3, PEG3, PARVB, IFI16, SNX10, SERPINA5, PDXK, NEDD9, ODAM, CD48, GBP1, ZHX2,
RNASE1, OLFM1, FRMD4A, CDC45, CCK, TXNDC9, TNFSF10, IGFBP1, ATP9A, GTPBP8, CYBA, CP, SOSTDC1, E2F2, AK4, S100A2, CHRDL1, HS3ST1, KIF14, KLHL21, KDM5D, RAD54B, KLRK1, CRK, MLF1,
FBXO11, APOA1, NBN, GPR143, PARP2, MARCKSL1, COPS7A, ZNF274, WWP1, TUBB, BMP6, GNAS, SGK1, PLGRKT, KATNA1, MIA, IFI27, GPX1, COCH, CPVL, PTHLH

Down-regulated or lower (247):
ABLIM1, ACAA2, ACSF2, ACSL1, ADAMTS5, ADD3, ADGRL4, ANGPTL4, ANK2, APBB2, ARHGAP32, ARL4A, ASNS, ASS1, ATF4, ATP6V1D, AZU1, BEX1, BMP2, C1R, CA12, CA2, CALB1, CCL20, CCNA1,
CD200, CDCA4, CDK5RAP3, CEACAM6, CEBPG, CEMIP, CHAC1, CHI3L1, CLCA4, CLDN7, CLIC5, CNN3, COL11A1, COL15A1, COL5A1, COL5A2, COMP, COPZ1, CRABP2, CREB3L2, CSAD, CSRP2, CTSA, CTSG, CXCL12,
CYBRD1, DACT1, DDAH1, DDR2, DDX3X, DHCR24, DIPK1A, DLC1, DLG1, DMXL2, DNAJB9, DNAJC10, DNAJC12, EDEM3, EIF2AK1, ELOVL5, ENPP2, FABP4, FAM111A, FAM117A, FAP, FASTKD5, FBLN1, FBN2, FBXW7,
FHL2, FKBP11, FKBP14, FLG, FMOD, FOSL2, FOXN3, GALNT10, GAREM1, GAS7, GCH1, GJA1, GLUL, GOLM1, GPATCH8, GRAMD2B, GRB7, GREM1, GRWD1, GSDMB, HBEGF, HEPH, HERPUD1, HMGCS1, HMOX1,
HYOU1, ID1, ID3, IGFBP4, IGFBP5, INHBA, IPO13, IRF1, IRS1, IRS2, ISLR, ITGA4, ITGAM, KAT6B, KLF11, KLF7, KPNA4, LAMB1, LDB2, LEF1, LOX, MEIS1, MFAP5, MKNK2, MMP11,
MMP12, MMP13, MMP3, MXRA5, MXRA8, NBL1, NBPF10, NDRG1, NEFM, NEO1, NOTCH3, NPRL2, NR4A2, NT5E, NUPR1, NXF1, NXN, OGT, OLFML2A, OLFML2B, OLFML3, P3H2, PACSIN3, PAN2, PBX3,
PCK1, PCOLCE, PCYOX1L, PDGFRA, PDK4, PDZD8, PER1, PIK3CA, PILRB, PIM1, PLAC8, PLAT, PLAU, PLS3, PLSCR3, PLVAP, PMM2, POLR1D, POSTN, PPP2R5E, PRSS3, PRSS8, PTGER3, PTGES, PTGS2,
PTP4A1, PTPRE, PTX3, PYCR1, RAB25, RAI14, RCAN1, REG1A, REG1B, REG3A, REXO2, RGS16, RGS4, RNASE2, RNASE3, RNF167, S100P, SATB2, SCG5, SCGB1D2, SCNN1A, SERPINB2, SERPINE2, SERTAD2, SFRP1,
SFRP4, SH3YL1, SHMT2, SIRPA, SLC2A3, SLC39A14, SLC4A4, SLC7A1, SLIT3, SMPDL3A, SORL1, SPG11, SPINK1, SPINT1, SPINT2, SPRED2, SPRY1, SQLE, SSBP2, STC1, STC2, SULF1, TCN1, TES, TFF1,
TFF3, TFPI2, TFRC, THBS2, THY1, TIMP3, TMT1A, TNFRSF21, TPBG, TPSAB1, TPSB2, TPST2, TRPM4, TSPAN5, TUG1, TWIST1, TXNIP, UGCG, VDR, VEGFA, ZBTB5, ZEB1
